Organism: Homo sapiens
Source: Harmonizome dataset Tahoe Therapeutics Tahoe 100M Perturbation Atlas
Set type: drug perturbation
Association: gene-drug perturbation associations by differential expression of gene following drug perturbation
Measurement: gene expression by RNA-seq

Increased expression (100):
HSP90AB1, NAMPT, SPTBN1, MYH9, TSC22D2, FNDC3B, HIF1A, TMSB10, PTMA, PPP1R15A, FAM13A, HSPA5, ADAM9, CTNND1, TMSB4X, HSP90AA1, AKAP13, NPM1, ITGB1, SPAG9, CCNY, TXNRD1, RBPJ, KMT2E, ERO1A,
ENO1, HNRNPA1, PABPC1, HSP90B1, NUP58, RPL23, USP3, HILPDA, TOP1, APP, EZR, TFG, TOP2A, DHX15, MAP4K4, GPCPD1, CCNL1, KLF7, TNIP1, ANXA1, YWHAZ, GRB10, RTN4, NUCKS1, KDM3A,
ELL2, SLC2A1, CALR, POTEF, PKM, DDIT4, PLAU, MATR3, KRT8, DIAPH1, CDC73, CXCL8, PCBP2, HUWE1, ANKRD11, KLF6, RBM39, ELF3, OSBPL9, GARS1, RPL3, ARRDC3, EPS8, PLAUR, RAB8B,
HNRNPU, DYRK1A, YBX1, FXR1, ABI1, RPL19, TPM3, PDIA6, HELZ, SCD, BRD2, HNRNPA2B1, ATP11B, RIOK3, MAP1B, OGA, MYO5B, PELI1, MYO1B, CTNNA1, KDM6A, NAP1L1, DSPP, BTAF1, FAM162A

Decreased expression (100):
IGFBP3, HLA-B, CP, MAML2, SAMD4A, CD55, LAMB3, EFNA5, MMP7, PDE4D, PARP14, RNF213, PITPNC1, RAD51B, HLA-E, HLA-A, FUT8, AGAP1, SP100, ADAM28, PATJ, TPT1, BLZF1, RAB7A, DTNA,
EHBP1, DOCK5, SEMA3A, KLF5, APOL1, CAMK1D, NPAS2, MX2, EXT1, SEC31A, MX1, TBC1D22A, GCC2, PCDH7, FBXO11, TTC3, RRBP1, ZBTB20, XRN1, PHF3, STAT1, ST8SIA6, BACE2, PRKCA, SIPA1L3,
MON2, EIF2AK2, RIGI, ABL2, ZSWIM6, BPTF, HERC4, SMYD3, RAI14, SOS1, MT1E, TMTC2, IGF2BP2, TM4SF1, SYNE2, SERPINB1, BMPR2, RABGEF1, SLCO3A1, NABP1, ATP1B1, ZC3HAV1, ITGA3, ANTXR2, RUNX1,
HMGA2, TMC5, EGFR, THSD4, INTS6, CFLAR, SEMA4B, HM13, RIN2, DDX60L, ITGA2, IMMP2L, SYNRG, CDK6, SHANK2, HSPG2, LIMCH1, TPM4, IFIT3, F3, POLR2A, MAML3, PMP22, GOLGB1, FAAH2

Gene set: Pitavastatin (Calcium)_CFPAC-1
Pitavastatin (Calcium) perturbation in CFPAC-1 cell line (Tahoe Therapeutics)
